# BRD-K18533510

Organism: Homo sapiens
Source: Harmonizome dataset LINCS L1000 CMAP Chemical Perturbation Consensus Signatures
Set type: small molecule perturbation
Association: gene-small molecule associations by differential expression of gene following small molecule perturbation
Measurement: gene expression by L1000 assay

Increased expression (238):
TATDN2, TFE3, CSF2, DGKI, EEF2, EPS15L1, DHX30, FOXE1, TMEM115, MAPKAPK2, PHB2, PPP1R11, TPI1, PRRC2B, RNPS1, TADA3, ZNF574, DMWD, KLF2, STIM1, PTBP1, GPRC5D, RNF187, RHOA, RRP12,
DESI1, GMEB1, DOCK5, BAG6, MARCKSL1, SLC25A6, NUDT7, FXR2, SH3GL2, RNF40, GRIA2, BRPF1, FAM110B, CSRP1, CD177, RASSF1, ABHD14A, RRN3, PAPPA2, RNF2, ZZEF1, GID4, SURF2, EHD2, RRP8,
GFAP, ACSM5, SLC52A2, SKIC2, STUB1, TUFM, EIF3L, GATAD2A, CNNM4, ABCF1, RELA, PPP2R1A, GRWD1, B3GALT1, BEGAIN, BEAN1, CDA, EPB41L4A, SNRNP200, TIMP4, MBD3, CYP2A6, DDX31, TMEM39B, NOVA1,
CA10, SLC26A3, DENND2A, KLHL18, TTC9, PPP1R14D, CD2BP2, GRK6, AAR2, HDAC4, ILF3, KLHDC8A, MYL1, CRYGB, ZFX, ZNF468, ARPC4, MMP15, ARF1, ILRUN, DEXI, JUND, U2AF2, SNRPA, CUTA,
OSGIN1, CIZ1, NELFB, NDRG1, LONP1, MGAT4C, SMG7, MGAM, KCNJ3, STXBP1, EIF1, EIF3G, CHMP1A, ZNF34, LIPG, XYLT1, LY9, GPX5, BCAN, TPSAB1, GRN, TOMM40, ARHGEF18, PARP1, ENO2,
RBM14, OR6A2, USP2, CDK12, ZNF287, NCSTN, DCTN5, EHMT2, CNNM3, TBX4, EPB42, FXYD6, B4GALT3, ZNF35, KIAA1549L, CDCP1, PRPF8, APLP2, PPP1R26, FBXO46, ZNF202, PEX6, HYOU1, OTOR, RING1,
FLT3, PFKP, NPVF, ZPR1, VPS37B, MTMR12, ARAF, GPI, USP5, MLF2, SUPT6H, NTN1, EDF1, COL4A2, HLA-G, UGGT1, YRDC, RPL23AP7, CAPN15, ASB6, HDHD3, EEIG1, WDR6, SRPRA, NOP2,
MTOR, OLFML2A, SLC39A14, H2AX, VPS4A, BMP8B, GSR, YARS1, BMP7, PLOD1, KDM5B, DENND2B, ENDOG, PLEK2, MAP2K2, ALAS2, GLE1, SPRR3, ZBTB40, MED22, EIF3D, PRKCSH, WIZ, HMCES, KANK1,
FOXN1, ZFP36L1, SLC47A1, TNMD, IFT122, ENTR1, CADM3-AS1, EPHA7, ZNF174, MRPL4, WDR1, GTF2E2, CSNK1D, EPHB1, CDC34, DENND4B, DPH2, MAML1, TTC38, CHST8, CNR1, CHD2, NONO, GRIA4, MLXIPL,
CHRD, NOL10, ANAPC2, GPR135, PIGR, GTF3C1, SEC16A, TRPM3, PAK4, PEA15, GABRG3, PI3, TCTA

Decreased expression (228):
PDHX, VAMP7, PRSS12, PGRMC1, DDIT3, HPS5, SEM1, PEX13, TMEM131L, TMEM14A, PCNA, STAU2, FXYD3, GTF3C3, LIMK2, DUSP11, MFN1, MTX2, ANXA4, DPY19L4, ARL6IP5, NOAZFP, FAM174B, TIMM23, EMC2,
NDUFS1, RSRC1, ZNHIT3, PMPCB, ERGIC2, PPCS, FGL1, CHMP2B, NUP93, HSD17B12, TM2D3, ZNF451, GSTA4, TMEM50A, FASTKD2, CSTF3, PDCD10, VPS54, DUSP22, HADHA, UBA3, CP, EML4, ANKRA2, ST20,
PECR, ASF1A, BDH2, SLC35E3, EPYC, OSBPL9, NGRN, FGA, RBX1, ATXN3, MYRF, COMMD9, BECN1, MDH1, ELP4, MTUS1, RNF13, DKK2, MON2, APIP, DCUN1D1, MTIF2, TMPO, RAMP1, FGG,
VBP1, BCKDHB, KRR1, FABP6, HOXC6, TIA1, LSM6, U2SURP, TMEM47, PPIC, EFNA5, SKIC8, SSH3, COA1, PTGIS, NDUFB5, CASP4, USP9Y, RAPGEF5, CLEC2B, HFE, CBR4, STXBP6, POT1, GADD45G,
CAND1, POLE2, TSG101, HSD17B11, THBS2, LARP7, RNF170, NCK1, DBT, DYNC1I2, PPFIA2, RARRES1, CFAP20, ZNF277, TBL1XR1, GOLGA7, RIMBP2, PEX3, HOOK1, CRYZ, GMCL1, PAPSS1, CEL, LDB1, DDX50,
NEK7, CNIH4, MELK, MEIS1, COPS8, FKBP1B, MPHOSPH10, EOLA2-DT, C1QTNF3, RAB21, N4BP2L2, GTF2E1, IL1R1, PLPPR4, SEPTIN8, DNAJC9, FGB, SCNN1A, CPOX, MYOZ1, DMAC2L, RTP4, C1GALT1C1, PLSCR1, CTDSPL,
SREBF1, WDR41, NIF3L1, CPNE3, CFH, SAV1, PHOX2B, MRPL39, DCPH1, TBC1D8, STON1, FCGR2A, BCL2L10, SNAP23, LAMP2, DCLRE1A, EIF4E2, TMEM134, LACTB2, SMCO4, BMPR2, ONECUT1, ZFAND1, PPID, TRMT61B,
PPP1R16B, FOLH1B, TNNI2, MRE11, ZMAT3, PMS1, COX7A2L, ITGB8, MMP19, ALG5, KCNK1, ARPC2, MXD3, OSBPL2, DICER1, ARL5A, ODAD2, BBS4, CSAD, PEX11B, FMR1, LDB2, SESN1, RBMX2, NDUFC1,
ANKZF1, MED28, CD80, FNTA, RCN2, STMN1, TUSC3, MRFAP1L1, CXADR, ANXA7, PTGIR, GMFG, NSG1, MUC16, MYCBP, IQCB1, MRPL13, MFF, ST6GALNAC5, MPC2, SMARCA5, CYB561, VDAC1, RFC4, UBE2V2,
CCNC, CRLF2, PLCB1
